SNRK knockdown 96h HA1E
Homo sapiens, Enrichr library L1000 Kinase and GPCR Perturbations

Set type: genes differentially expressed after knockdown, knockout, mutation or overexpression of the named gene
Resource: https://clue.io/

Up-regulated or higher (300):
C10orf88, BLTP2, TAS2R8, IL36R, GCM1, NPAP1, RBPJ, CYP2W1, PPP1R3A, HRC, SPAM1, SPART, FOXO4, PDX1, GCNT4, DAPK3, KCNMB2, ANKRD53, LRRC19, LSM12, SLC4A7, ACO2, LLPH, SLC8A1, RAB3GAP1,
RS1, RNF2, OPRM1, SMU1, GOLGA1, GATC, PRKD1, ARMH3, AP4S1, SSTR1, PTGS1, KLF7, ZNF79, CXCL3, ADCY2, RASSF4, LOC100287483, ADRA1D, GRIK3, MPI, DDX18, KRTAP5-9, PPFIA4, TMEM160, FLRT2,
COL6A1, SLCO1A2, CDON, LRRC1, HSP90B1, CSH2, EPS15L1, SLC25A40, UNC5C, SNTG2, AFF3, MCF2, BUB1, MAU2, PCDHB17P, RPAIN, SEMA3D, BMP3, TTC39A, GJA9, ERBB3, RRH, LMAN2, AFF4, PRMT2IP,
OR7E156P, CRISP1, LOC646934, GUF1, PARVB, SLC67A2, CNTNAP3B, FHL5, AP2S1, OR12D3, PANK4, PDZRN4, LY6G6E, HOXB8, FBXO40, SAFB, RAB5A, APIP, ZNF442, IFT54, WDR44, GLP1R, UBL4A, TTTY2, SLC39A9,
MYOM1, LONRF3, ACACB, RFPL1S, SLC7A11, P2RX7, ZNF224, SRF, RNF8, LOC647070, ANGPT2, INTS6, LDHAL6B, HDAC2, SEC14L3, DRD3, XPO4, TCF25, NPY2R, HDDC2, BRD2, CDC5L, PCDH12, ISG20L2, RRP8,
EIF5B, RBPJL, HAL, WDR91, CSHL1, SRRM2, SNAPC3, EMILIN1, SGCB, CNTLN, ZC3H7A, CYP2A7P1, TYRP1, BCOR, FAM120C, GPR25, PPP4R2, FOXJ2, MRPL39, NPPB, KCNA10, TRAF1, PLEKHM1, ASTN1, FOXL1,
ST8SIA2, CDH7, CACNG5, WDR26, ADRB1, AGGF1, OTUD7B, GABRQ, ZNF613, CLN8, CYLC2, PHLPP2, EXOSC1, KIAA0087, DNAJC4, CYLC1, NME8, PKD1, BARD1, DOCK5, ZMYM1, GPR63, GH2, PRDM11, ZBTB7A,
AKAP8, EXOC5, CD96, TRPC3, MYOM2, TIPIN, DYRK1A, DNASE1L1, THOC2, EDDM3B, IPO5, GNAO1, KCNJ10, WDR70, COTL1, TNFRSF10D, CACNB2, STAM2, ZNF174, SELL, ACBD3, CSTA, TDRD1, FBXO22, ZNF354A,
RXRG, CDKL3, PPP1R12A, KIAA0586, PDK3, CCDC69, HTR1F, RADX, ZCCHC4, CD84, HIC1, FUT4, SPRYD7, DCAF1, BMP8B, SENP7, NCAM2, KHDRBS2, CAPZA2, RNF32, CDH8, PAPOLA, DNAJC24, HERC2P3, PLXNA3,
LPP, CILK1, FAM168A, C13ORF41, KXD1, AVIL, SYNPO2L, COX6A2, IFNA2, PTGIS, TAP2, H2AX, RSL1D1, TNIP3, MRNIP, GPRC5D, B9D1, OR2W1, HIPK3, DBF4B, NCKAP1, TAFAZZIN, CEBPZ, R3HCC1L, FGF22,
H2AC18, HS3ST1, SOCS7, PTTG3P, BAIAP2L2, LARGE1, ITGB1, NUFIP1, CNGB3, RPRM, MTMR8, IFNA17, NDC80, GNAT2, EGLN3, KHK, GPR75, WNT1, UBE3A, EIF3M, USP8, MRPL35, SKI, INAVA, CASS4,
MYF5, PIK3CG, AGBL3, ZNF480, ORC5, PRL, MON2, SPARC, BAMBI, GML, KLRA1P, FLT1, TAOK3, CDC25C, MYO5A, ZNF334, SRR, ABCC9, RAB35, CCIN, FAAP24, POLR3K, CSH1, JAK3, DALRD3

Down-regulated or lower (300):
SLC6A16, ADM, DNPEP, GPT, PAQR6, MT1HL1, LRRC75B, APC2, DNTTIP2, KPTN, PDZD7, ASB1, GP9, FN1, MBD3, XKR8, FKBP1A, MAFB, SREBF2, BEX4, CENPS, AMD1, PICALM, PARVA, AGTR2,
ASIC3, SLC16A8, TMEM183A, YIPF1, ADI1, MED9, PRR13, MICU2, L3MBTL1, CLASP1, UNC45A, OBSCN, SETD1B, TMEM53, BFSP2, C11orf58, SORBS3, CEP162, CRCP, NUDC, C11orf24, ADSL, FOXM1, H2BC6, LINC00574,
LGALS3BP, TYMS, NT5C, MLX, ATAD3A, RHBG, ERCC3, RPL19, SLC38A1, HEY1, OXCT1, CSF2, FUT6, PHLDB1, ECEL1, PMS2P2, LCAT, POM121, PITPNA, CTCF, NELFE, SUN1, ZNF335, EVPL, OSBPL2,
PPP6R1, CLCA2, ZWINT, HNRNPH2, SGTA, GCDH, ELP6, RECQL5, PLEKHM2, KCNAB2, FBXL15, STMN1, VANGL1, ABT1, APLNR, ENGASE, COQ4, LBR, MT1X, APOL2, H2BC7, NT5E, BRS3, NOL4, TBPL1,
CD44, RFTN1, RPS13, ANKZF1, VPS35, MISP, SSNA1, HGH1, AFDN-DT, RAN, ZNF692, ZNF253, REEP2, MEIS3P1, SLC7A4, YWHAQ, IL19, UTP25, ELMO3, DNM1, PXN, ESRRA, NOL7, RND3, VEZF1,
ZNF671, ADISSP, DAPP1, PCDHA9, POLR3D, NOD1, CYP3A4, DHX8, CSNK1E, RASIP1, OSBPL10, CYCS, NKIRAS2, PRSS21, SMYD2, TPGS2, TLE5, PARD6A, BICDL1, RAD17, XRCC5, RTL10, THSD7A, ASAH1, COPS6,
OAZ3, CANT1, XPC, FABP2, PIK3C3, POLRMT, MRM1, SDF4, GSTT4, DEPDC5, RBM22, SEPHS1, SCARA3, NEDD4L, PLCH1, AKAP11, XCL1, R3HDM4, RIN1, FANCA, STK3, NQO2, SNRPD3, ENTPD6, ATP11B,
APEX1, ZNF33B, ZNF446, PHF20L1, LHX5, HOXB3, STAT5B, NIF3L1, DNAH9, MYH14, UBB, IDE, SURF1, KLHL1, DENND2A, WDR19, PATJ, KCTD2, MARK4, PPP1R26, LPCAT3, RFPL3, CPS1-IT1, ZC2HC1C, FZR1,
SPAG11A, FBXL18, HNF1B, S100A5, PNPLA2, BCL9, HMOX2, ZFHX2, GNG3, ZNF611, CPLANE2, IFNA10, POP1, SLC9A5, ABCA11P, DAO, PIGP, PCYT1A, STK25, CASP4, DCTN2, DHX30, HMGXB3, SCN1B, TIMM10B,
FAM149A, CACNG4, SLCO3A1, DCSTAMP, SEMA6C, PSMD9, PLG, WWC3, CDK17, CD177, ZFHX4, ABCC8, MICU1, VOPP1, SMOX, EIF2B1, ERN2, HRH2, CLUHP3, SLC25A20, ANXA4, F13B, RABGGTB, SHC1, LYZL6,
PON1, WDR74, NAGLU, HS1BP3, DBN1, GUK1, EXT1, TTC12, MPST, PEX19, HTR5A, CYP4F8, PCBP2, HNRNPA1, KIF22, H2BC13, POLR2J4, KIF5A, CRYGB, EXOSC2, GPR132, SNX5, RPL35A, HNRNPU, FLAD1,
IL25, SLC35E2B, LOC92249, CAMTA2, THOP1, PEX16, MXD3, CDH18, TRIM27, WDR43, LOC157627, WDR45B, RABIF, SLA, DNAJC11, GCGR, PRY, IFNA4, CHMP4A, EIF4A2, TTPA, ZNF3, TP53I3, CLDN9, LOC440792
